Organism: Homo sapiens
Source: Enrichr library LINCS L1000 Chem Pert
Set type: genes differentially expressed after treatment with a drug or compound
Resource: https://clue.io/

Up-regulated or higher (164):
STX1A, CBLB, EIF5, SYBU, EAPP, CHMP1B, BAG3, NEFL, GLRX, ERBB4, NEU1, SULT1A1, ANG, RABGGTB, ZNF394, PGGHG, ZNF451, SELENOP, RETREG2, SST, COPB1, ATP6V1G1, RNMT, GPM6B, PRSS8,
IDS, KHDC4, BSDC1, ANKRD10, DDIT3, GOLGB1, ABCF3, MKRN1, DNAJB2, SLC7A8, PSAP, CXCL13, RPS4Y1, GDF15, OSBPL2, ATP6V1A, MAP1LC3B, DEPP1, UGDH, LAMP2, BPGM, KDM3A, RAD9A, RSRC2, AKAP17A,
COPS8, AMPD3, CDKN1A, TSG101, DNAJB1, ZC3H15, KIF1A, KLHL24, NDRG1, NEDD4L, NBR1, KLHL21, SQSTM1, MLLT11, RIOK3, HSPA6, KDM5D, HMOX1, ARL8B, NRIP3, MT1F, SF3B1, SERINC3, GCC2, KDM5A,
TERF2IP, AKAP8L, CLDND1, TBC1D15, ZNF292, TMEM41B, DNAJB9, SCGB2A1, CTTN, DNTTIP2, NGDN, SEC62, CXCL14, PIR, HCLS1, CTSL, BEX4, NUPR1, RALGAPA1, PRPF3, ABCA1, EIF2AK3, RAE1, NOS3, ERBB3,
OSER1, SRGN, RRAGC, OFD1, IGF2BP3, SNHG32, FOXO1, ATF4, RB1CC1, HSPA9, MOAP1, SLC12A7, RETREG3, SMURF1, SS18L1, ATP6V1C1, HBP1, CHI3L1, EFNA1, GNAI1, TPP1, AKR1C1, QPCT, RAP1GAP, NFE2L1,
SMIM7, ARFGEF2, SECISBP2L, GORASP2, CDKN1C, DUSP4, RNASE4, GULP1, UBXN4, C1orf115, ENPP2, GLS, MT1G, WASL, USP3, ANKRA2, MARCHF6, ZNF91, TDP2, NEAT1, AHNAK2, LMBRD1, ABHD4, SERINC1, YPEL5,
CYFIP2, SAT1, CERS2, GCLC, PPP1R15A, MXI1, RBM39, KDM6A, SLC20A1, GABARAPL1, FGG, CTSB, CTSA, ST13

Down-regulated or lower (198):
PDLIM3 GALNT10 BIRC5 SLC4A4 CDC25B LPGAT1 CEMIP2 CTNNAL1 TMSB15A TRIM14 PCLAF SFRP1 FYN KIF18B CYBA DTL MCM4 CDC25A ID3 CENPA TST TMEM47 H4C3 CCNA2 PSAT1
GNG11 PODXL NCAPG2 CEP15 TRIP13 KIF20A ATAD2 ANXA3 RAD51 TNC CRISP3 TPX2 TEAD4 KMO DYNLT1 KRT4 ASPM ID1 CENPE NXN PFKP PXMP2 TSPYL5 MYOF ZWINT
SRM MKI67 FAT1 SEPTIN11 HMMR JCHAIN S100A9 CDC45 COL5A1 TAX1BP3 DPYSL2 PIMREG TUBB3 H2AZ2 IGFBP7 ALDH1A1 CDCA3 ASF1B KLK11 TYMS VRK1 IGFBP5 CENPF CDK1 S100A7
CAV2 CTPS1 THBS1 PRSS23 GINS2 NRIP1 LMNB1 CAV1 CAVIN1 CDC20 LMNB2 NMU CRYBG1 QKI CXCL12 TOP2A CCN1 CDK2 UBE2C PGM1 MCM3 ZNF22 ANXA1 IMPA2 TRMT5
PRC1 CCNB2 EZH2 AK4 UBE2S RACGAP1 TMPO CDH3 NCAM1 PPP1R14B PLAC8 NFIB FHL1 S100A8 ID4 FOXM1 PAFAH1B3 BUB1 MYBL2 SMAD1 CARHSP1 CDKN3 TUBB4B TLCD3A CYCS
COTL1 DLC1 JPT1 CLIC4 ACTG2 CRIP2 PSMB8 DLGAP5 CCNF KIF23 KIF4A SPC25 TK1 OIP5 NUSAP1 TUBB6 GNAQ TFDP1 ACTN1 CNN3 TPM1 MAD2L1 MALL CA2 GTSE1
LPL OLFM4 RRM2 CEP55 TFPI2 NEK2 CENPU FEN1 PLCB3 STMN1 AREG PBK CD24 CKS2 LAPTM4B HPRT1 ZFPM2 LSM6 CLIC3 IMPDH2 ESPL1 KANK2 PTTG1 MYCBP ADGRG6
GINS1 SLPI TACC3 NREP CDCA8 KPNA2 IGFBP4 SMC4 GYG1 AURKA AKAP12 TUBB RANBP1 CCND1 PPARG TAGLN DHFR ARHGAP29 MYBL1 COQ2 HMGB2 SERPINE2 CSRP1

Set: LJP006 BT20 24H-JW-7-24-1-10
